Organism: Homo sapiens
Source: Harmonizome dataset Carcinogenome Chemical Perturbation Carcinogenicity Signatures
Set type: small molecule perturbation
Association: gene-small molecule perturbation associations by differential expression of gene following small molecule perturbation
Measurement: gene expression by L1000 assay

Increased expression (301):
NR1H2 BACE2 HERC6 MLLT11 INPP4B CSK HOXA10 CBR1 OXCT1 KIFBP CCDC85B GARRE1 ST3GAL5 STAP2 PRAF2 KCNK1 PIK3R3 ANO1 AGL SYNGR3 MMP2 GSTZ1 E2F2 MNAT1 TBC1D10C
BMX PRKCH KIT DUSP4 ATP11B MUC1 SH3BP5 KAT6A HSPA2 TGFB3 LCN2 MOK PPIE GNAI2 MAP7 PAF1 DENND2D PRKX HOXA10-HOXA9 PMAIP1 GNAI1 PHKA1 SCYL2 CCL2 ATP6V1E1
ESRP1 MBOAT7 EZH2 JADE2 DNMT3A IDE EXPH5 TWSG1 KLHL9 GMCL1 CA2 TNIP1 PPP1R13B PTPN13 TNFRSF10C ENTPD3 KCNJ15 STX3 SPTLC2 CHN1 SCN1B DRC11 SNX16 PSMD8 POLR2I
DCTN5 TNFAIP8L2-SCNM1 TIAM1 KIF5A APOLD1 PIK3C2B SHB RBM42 E2F5 POLR2K FZD10 THNSL2 GDE1 UFD1 CEP70 GPR143 SPINT1 CYCS LOC122526780 ZBTB11 PNPLA3 STXBP2 SOX17 DCUN1D4 SMAGP
STX17 UBE2M SMIM41 HOXA11 CSF3R WFDC2 HTR1F DNAJB1 ELOVL4 ZNF197 CRTAP ARAP3 EGLN1 FRAS1 SPINK5 SCAND1 CYTH2 SCMH1 ZNF324 FOSL2 IL24 LORICRIN SSX2IP DYNC1I1 AAMDC
TRIM28 LOC128125814 KCNJ2 ZNF180 PRR5L GRB10 SLC25A13 PRKD2 OCRL EHF VWF OTUB2 FOXRED2 TFPT IL20RA MLANA ZNF74 ATP2A3 BTG2 ANO10 PLXDC1 EVL ULK1 MED9 SLC50A1
SLFN12 LY6G6C TSPYL5 ZNF227 STX5 EMCN ADO GRWD1 TPPP UNC13D MEF2A LZTFL1 CASP4 EDAR UBE2S PSMC4 TIMM10B NOP2 LTBP1 LSM1 IL1R1 GPR37 CSTPP1 RLN2 ALDH3B2
CDC50B SERPINH1 RNF40 CYTH3 RAB4A WASF3 FLG DZIP1 GMPR SYF2 SYNC CAPN3 RAB36 GAB2 DNAJA1 DPY19L4 NDNF NRIP3 SYT1 ZNF394 PADI2 TYRP1 EPHX3 MPZL2 SKAP2
PDGFRB RNF216 ACSM3 CRYM PLA2G12A SLC6A3 DNM1L ACP3 COX7A1 PPP1R15A LRRC31 EXOC5 CPZ SNX13 EPHB2 TUFM CABIN1 TSPYL1 ADH5 MGAM CXCR2 GPATCH3 PRODH TPM3 PHC2
OAS2 NFATC4 TBXA2R UNC93B1 DDX11 ZNF165 CLN3 POC1B-GALNT4 SUPT5H GFPT1 BDNF ST18 EMSY MYL3 SLCO4C1 MCOLN3 MRM2 GDF7 USP5 ADAM21 HEBP1 ACTN3 OSR2 ABCA12 ATP2A1
IPO8 PCDHB16 TET3 SPAG1 USP18 FFAR2 PSME4 JAG2 TUFT1 IGF1R S100A12 SPRR1A GRM6 SERPINB3 ZKSCAN8 RLN1 SF3B2 POLD4 COL16A1 MFAP2 TBC1D10B OSBPL3 ZNF780A LOC124906748 IGF1
ZKSCAN2 ILF2 PKN1 HABP2 OR1A1 SPTBN2 CD34 LMAN1 SHROOM2 WDFY3 ITPKB LIMK2 VSNL1 MAP7D1 SERPINB7 CPTP MOBP MAPK1 PYGM CATSPERB SELE PPP6R1 MYCL MTERF3 RGPD2
GLI1

Decreased expression (326):
LOC124907782, MRPS2, ZDHHC6, PGAM4, DERA, PCNA, UGDH, CASP3, NUP85, DYNLT3, ITFG1, IARS2, ACOT9, GTPBP8, SYNE2, LDHD, ETFB, MRPS16, ABL1, SLC5A6, DHRS7, THAP11, CD58, PRPSAP1, PYCR1,
ZMIZ1, G3BP1, PDIA5, DSG2, HSPB1, SNX11, TXNDC15, BDH1, RPIA, PRCP, FGFR4, ATP1B1, MTA1, FDXR, TMEM109, TM9SF3, GNAS, LSM6, TOMM34, SSR1, DUSP11, MRPL58, FUBP3, MRPS7, TENM3,
TRADD, MMP24-AS1-EDEM2, TMEM50A, ANKRD10, FOS, ALG5, CDHR2, SPAG4, GPC1, LAIR2, BICRAL, HEXB, NT5DC2, RABEPK, JUN, SUMO4, INHBE, VKORC1, CRYZ, NDUFB5, CARS2, PDLIM1, PHOX2A, NOL11, NME3,
TMEM97, ISOC1, KANSL1, GMPPA, TK2, CIDEC, ATF5, RNF5, PRKCD, GZMM, GAST, RBKS, OCEL1, JPT1, RTN3, NLGN3, BUB3, LYRM9, ANXA5, RPN1, NPM3, HDHD5, ARID3A, MSH5, GAA,
SERF1A, OARD1, PTPN6, SNX15, IL2RG, IGFLR1, WBP1L, GPN3, ASDURF, MPPED2, SMG8, OSTM1, PPP1R26, ASAH1, UTP6, GAP43, HAND1, LYRM4, SUV39H1, HSPE1, PHF2, TBPL1, CLEC10A, SFXN1, PALLD,
FOXB1, MAN1B1, SAP30, CCL23, SLC39A14, MGST3, APOB, TMEM74B, NLRP4, ABCG5, FAT1, DHX35, ACAA1, PRPSAP2, CTSB, UBE2O, CLCN6, APOC3, TM9SF2, SPEG, C1GALT1C1, CENPT, RPS6KA1, RTN2, GNA11,
ASGR1, FBP1, ETS1, PRDX4, HOOK3, TICAM1, MUTYH, IL32, ATRAID, DOCK2, ANGPTL8, AGRP, ZFR2, TKFC, FUT1, SDC3, ARHGAP29, FBXL8, TXNL4B, BCS1L, EIF2S3, EXOSC8, A1CF, IL17B, NFKBIE,
SLC2A9, RGL4, GNG12, ADGRB3, NIF3L1, NAT9, GDPD5, RAI14, AURKA, DGAT1, ITGAV, TMEM94, CEPT1, TAF11, RASSF4, STX8, PFAS, NECAP2, TMEM14B, EIF3A, MTA2, CHRFAM7A, FRS3, SCAMP5, EVI2B,
MAT2B, NPTN, MED22, SMARCC2, TNMD, AP3B2, SCG3, PLOD2, POP7, RRAGA, RBMS3, IGF2R, SSTR5, PRELID3B, WNT1, ARL6IP5, ATP5PD, KCTD3, ATP4A, RNF13, CCL17, CACNA1E, PDSS1, SELENOT, ASGR2,
RMI1, HTN3, CTNNAL1, YTHDF1, BLM, SLC35A5, FPGT, PSMB10, MMS19, POLR2H, PSKH1, TMEM59, TBCCD1, GPR17, UCHL3, ABCC10, LBX1, ANP32B, UNC50, GPR37L1, PFKFB1, LRRC40, ABAT, FLVCR2, TSPAN7,
CES2, TIMP1, POP5, TAF15, TMEM255A, APOA1, NOL7, GRB2, CELSR3, LSM4, FNDC3B, ARHGAP6, PGGHG, MYCN, ATP5MC1, MCOLN1, FAM131B, RAB33A, CHST8, STX11, TSPAN12, CYB5R3, TMEM176A, TFAM, RSAD1,
EIF4A2, GMEB2, VPS4A, NDUFB3, ST6GALNAC5, RTL8C, SIX6, RAP1GAP, PA2G4, SLC29A3, FAM222B, ZNF706, LUC7L3, ANAPC2, RAI2, HYOU1, IL27RA, RRP9, HTR5A, CKLF-CMTM1, ALG3, DTYMK, KCND2, CIAO2B, AUNIP,
HELZ, ANKRA2, CNPY2, RFC4, TBXAS1, PRSS23, TMEM208, BEGAIN, LMBR1L, FIS1, TMEM14A, RUNDC3A, TEX14, GLT8D1, BPTF, ORM2, HTN1, DFFB, CAMK4, SULT2A1, IFRD2, CHAD, CTSA, STAB2, TMEM100,
HNRNPR

Gene list: CRCGN012_HEPG2_24H:L13
safrole 40.2 um perturbation at 24 h in HEPG2 (Carcinogenome)
